Organism: Homo sapiens
Source: CM4AI KOLF21J CRISPRi Gene Perturbation Atlas, Harmonizome

Up-regulated genes (249):
OLFML1, F8, KLHL33, FTCD, CDH6, TPK1, MMAA, TMEM139, RPL3L, TBC1D8, OOSP4B, CXCR4, TDRD5, SPRR2F, SACK1A, NAP1L5, SFTPD, PCDHB6, P2RX3, EPB41L4A, CEACAM8, PTGS2, BIRC3, CYP2F1, KCP,
SCAF4, OR56A1, ZNF446, HAO2, CFI, SULT2B1, TMIE, C1QTNF7, SLC16A6, RIMS3, SLC37A2, LCN2, SGSM2, HAS1, BCKDK, SIX3, RC3H2, OR10A2, PDZD9, MFAP4, KIAA2012, FRA10AC1, ATP13A5, ZNF732, NOX3,
RUSC2, SLC26A9, GJD3, TBX10, OR4D1, TRIM72, HES3, QTMAN, ELFN2, USH1G, DCST2, C16orf86, GREP1, PLGLB2, ZEB2, ARAP2, SLC13A5, SPATA32, CR1, OTOG, MMP3, RDH16, ATP13A4, KCNF1, CACNG6,
RAB42, SLC9C2, KLHL3, DGCR6, NGEF, CANX, TSPAN32, HCRTR1, LIME1, CCDC38, UPB1, LTF, NOP14, GNMT, LBHD1, KRT15, EGR2, PCDHGB1, TNFSF9, PTGER2, FAM156A, CHTF8, XK, NUDT18, RNASEL,
PSORS1C1, GJD2, FAM110D, PLN, SPX, PCDH8, COX7A1, GRIN3B, DRP2, RRAD, LAMP5, SPOCD1, IL2RA, KCNG2, SAMM50, FAM133A, OAS3, MMP28, CYYR1, SHB, CTAGE15, ZAN, ASPG, BCDIN3D, PRRX1,
CFAP157, GLRA1, SPATC1, CALML6, ZNF70, NSG2, AK5, FAM9B, CPLANE2, EBLN1, CAPN14, NPIPA6, ARR3, CDS2, PWWP3B, CEP295NL, CRIPTO3, CYS1, F11, CMTM5, PKLR, EEF1AKMT3, SIX1, TPPP, CD164L2,
SDS, ADRA1A, BMPR2, TMPRSS11A, MS4A4E, LRRN4, ZNF623, GATA2, IRF6, ABCC9, ZFP36, PLEKHN1, TRPA1, ADAT1, CCL5, CPED1, ZNF142, C5AR2, CDK12, RGS5, SLC5A1, SOX7, SENP1, RIC3, ALX3,
HHLA1, CD8A, PCDHGB4, CYB561D1, CALY, PGLYRP2, TEX11, NME5, RASGEF1B, C17orf107, KL, SMIM47, SLITRK4, TMED2, ARHGAP9, HES7, DGCR2, OTULINL, GOLGA8M, PCDHB14, C10orf90, CHSY3, LGALSL, ZNF536, DNAH1,
NAA11, BMP8A, ATP5MGL, C11orf42, ZNF492, ANKRD61, DGKA, MEP1B, NRGN, NHLRC2, LCT, OAZ3, CCDC158, CTDSPL, TBC1D31, TMEM61, ROBO4, GATA4, OR2A12, PEAK3, EDN3, CLCN4, IL23R, TMOD4, MTMR11,
CLXN, RGS9, GABRQ, GRID1, SEZ6L, ADAMTS18, GFY, TLE6, DNAJC5B, ESRRB, DDX60, GCSAM, RBMXL3, STOML1, NT5C1B, STPG3, CFAP54, HIGD1B, TRPV6, ADTRP, APOBEC1, PIK3C2B, ADRA2A, NPIPA7

Silenced gene: RAB20
